Gene set: AGXT2
Species: Homo sapiens
Database: Harmonizome dataset LINCS L1000 CMAP CRISPR Knockout Consensus Signatures
Description: alanine--glyoxylate aminotransferase 2. The protein encoded by this gene is a class III pyridoxal-phosphate-dependent mitochondrial aminotransferase. It catalyzes the conversion of glyoxylate to glycine using L-alanine as the amino donor. It is an important regulator of methylarginines and is involved in the control of blood pressure in kidney. Polymorphisms in this gene affect methylarginine and beta-aminoisobutyrate metabolism, and are associated with carotid atherosclerosis. Alternative splicing results in multiple transcript variants. [provided by RefSeq, Apr 2015] (NCBI Entrez Gene Database, 64902)
Link: https://ncbi.nlm.nih.gov/gene/64902
Set type: gene perturbation
Association: gene-gene associations by differential expression of gene A following perturbation of gene B
Measurement: gene expression by L1000 assay

Increased expression (250):
THBS2, XIC, HS2ST1, IKBKE, AQP3, PCNA, TFPI2, PRUNE2, CDK5R1, TLCD3A, TGFBI, HSPA1A, CEMIP, CSTA, NNMT, C3, PRKCA, TNC, TNFAIP3, RTN1, PRAME, LEF1, QPCT, CA12, NVL,
MAN1C1, LSM5, RGS10, LYZ, AEBP1, TXNDC9, DIPK1A, C1QTNF3, SPON1, CHGB, GNAS, SORL1, WT1, GNG11, MMP7, OSBPL10, CLEC2B, EMX2, GPNMB, PTPRM, SNAI2, DNAJC12, ADAMTS1, GYPC, DEGS1,
HSPA2, MMP9, LTB, LIMS1, COBLL1, ASPN, DGKA, PRKD1, SRGN, LPXN, CEL, BTF3P11, FCGBP, GRB7, SCGB2A1, COL6A3, DOCK4, HEY1, CDKN2A, SLC44A4, DMTF1, GREM1, RASGRP1, ACTG2, INSM1,
FN1, TBC1D8, ITK, C1RL, SMC1A, OSBPL8, IL1R1, PDLIM3, CXCL8, TOB1, PRKACB, RIN2, SLC4A4, MAL, KLRB1, BPHL, NPEPL1, PSCA, EFEMP1, PPP1R13B, NFKBIE, SPOCK2, POLR2D, GMDS, PLN,
GOLGA8A, RGS1, HOXB2, DENND1B, NCALD, PCP4, MEIS2, CROCCP2, HPRT1, CXCL5, PANK2, CD7, EFHC1, RGS4, FYB1, MEN1, ZNF83, TGFBR3, ELF3, LAPTM4B, ALDH1A1, S100A2, NHS, SLC39A8, CTSB,
MAP3K7CL, PLAAT4, PEG10, LAMB1, EVC, ABHD4, IFI16, MICAL2, CD3D, NPAS2, IL7R, CNN1, SPON2, PITPNC1, THBD, DDX11, KRT10, BEX3, HOXC6, NEFM, METTL17, CXCL1, ASPH, EFNA5, RGS2,
TFRC, MMP11, S100B, POLR1D, BCHE, SGK1, ADARB1, ECM2, KCNJ15, PHTF2, ASRGL1, SCG5, TCF7, XPO7, DAXX, ZNF266, PLPPR4, FABP5, ADM, TMEM158, TBX2, PDZRN3, UBE2E3, SNHG32, PTPRCAP,
ATP9A, CCR7, IL16, SKAP2, SELENBP1, SORBS1, EVI2A, ARPC3, CDH6, HLA-DRA, CDKN2C, COG2, GUSB, PPARG, ATP5F1E, MCM2, DYRK2, CCL11, PMP22, PPP1R2, CCL19, PLEKHA5, LOX, GFOD3P, P3H4,
LUM, CTSK, ZW10, S100A11, AGTR1, LGALS2, SRPRA, ABCA8, SUGCT, COG7, PLK1, NUAK1, ATP10A, ZFP36L1, USP3, PAMR1, BCAS2, L1CAM, ZMYM2, RAB29, SLA, PARVA, AHNAK2, BUB3, HLA-B,
DUSP2, MT1F, MAOA, ACTR3, DICER1, NOX4, VCAN, GATA2, TSPOAP1, GCFC2, TRAF5, PTK2, MFAP5, SGCE, HAMP, LSM8, CNR1, NME5, CRISP3, NEDD9, TMX4, BBOX1, BCL2A1, FAM114A1, MOXD1

Decreased expression (249):
EIF1AY, RPS4Y1, PAK1, ANXA3, BEX1, FIS1, KDM5D, RNASE1, ALCAM, RB1, AREG, CHMP4A, DDX3Y, FABP7, CAV1, ACTA1, MYBPC1, MEF2C, INSR, NEFH, AZGP1, SFRP1, GPX3, S100P, ANO1,
CEACAM6, TNNC1, ALOX15B, TTN, CAV2, FCGRT, CKM, PIP5K1B, RBM47, C1QA, AGR2, VWF, SPTBN1, CCL4, GAB2, FXYD6, TWIST1, ASCL1, SLC16A1, KLK10, LPCAT1, PSTPIP2, SLC26A3, PBX3, CES1,
ADI1, BST2, CALCA, AOC1, BMP2, CCP110, PTN, DAPK1, MYL1, TPD52, SELENOP, CYRIA, IFIT1, TMSB15A, MS4A4A, TNNT1, PLK2, HERC5, ABHD6, OLFM1, DHRS2, CLIC3, RGL1, GPX1, TPM3,
NKX2-1, TYMP, FMO2, SYT1, DNAJB6, PLD3, TENT5A, PODXL, MYL2, ANXA6, NTRK2, HMGCS2, ZBTB18, RAPGEF2, GSTP1, BLTP2, HPX, SELENOW, SUB1, CEACAM1, FXYD3, F13A1, KLHL41, NES, COL4A3,
TBC1D9, CCN2, KLK11, ATP8A1, ISG15, GPRC5A, C1QB, CEP55, SCD, FAM3C, IGFBP5, GBA1LP, TST, GATM, CLSTN2, RPS6KA2, FLNB, PTP4A3, DESI1, ENPP4, TFF3, ALDH3B2, CSRP3, TNNC2, IER5,
RAB11FIP1, CDA, OXTR, SOX11, LMO3, CCND2, ENO3, TMEM176B, PANK3, MYL11, ITGAM, PLPP3, EREG, DHCR7, CLU, PGC, TNNI1, PHB1, IKZF1, TPSAB1, CLIC5, CBX1, FUT1, IFIT3, CANX,
GLG1, PRR7, KIAA0232, ARL4A, APLP2, KIFAP3, ARRB1, MALL, SEC14L1, CDS1, IGFBP4, RNPEP, APOLD1, NFATC3, MYBPC2, PADI2, GPM6A, IFI44L, MAGED2, ACAT1, ERBB4, SLF2, QKI, DLK1, CDH5,
GOLM1, ENPP2, KLF2, IMPDH2, FRS2, CASP7, SIRT3, CD38, TRIO, FGG, TSPO, PALLD, STK26, RNF141, GCA, SMPX, CTSV, ALG8, KCNJ2, PARM1, CCNF, AFF1, GPC3, NFIB, CRABP1,
TIMM17B, SLC12A7, TBX3, EFNB2, ACTN2, CD59, THY1, ACTC1, PKP2, TCTA, CCK, IFIH1, FCER2, ERG, FXYD1, TMPRSS11E, ITPR1, FADD, MB, PCDH17, DHCR24, OAS3, CD70, PEG3, CXCR4,
EMP3, KLK6, ITGB1BP1, GNA11, USP9Y, THAP12, MS4A6A, TMCC1, ABCB6, ZNF589, APOA1, DKK2, TRIP13, TGFA, NOVA1, CALCB, MPC2, ELMO1, S100A7, NACC2, NDUFS6, EZR, CALCOCO2, CD9
